GSE184892 6 V 3 TREHALOSE HUMAN
Homo sapiens, Enrichr library RummaGEO DrugPerturbations 2025

Study: GSE184892
Set type: genes differentially expressed after treatment with a drug or compound
Resource: https://rummageo.com/

Up-regulated or higher (1525):
RHOBTB3, SQSTM1, P3H1, EDA2R, BCAT1, C1RL, NBAS, HABP4, STEAP3, TWSG1, TMEM214, GFPT2, RAB32, LMAN1, PTK7, DLST, GNPDA1, HSP90B1, RIC8B, TMEM184B, ADCY9, IQSEC1, CAPZB, SESTD1, CLEC14A,
PRRX1, LHX2, TPM4, PTTG1IP, KATNAL2, NHERF2, DNM1, DNAJC18, RNF112, CDC27, DUSP15, DENND1A, GRIA3, HLA-B, CALU, SEPTIN6, PTGER4, APBB1IP, PDGFC, NBPF1, SLC38A12, UTY, CTSF, CNTNAP1, FZD7,
PRKAR1A, OAF, LZTR1, AXL, MASP1, TMX4, MAPKAPK2, HDAC7, INSYN2B, PCDH18, BACE1, ZMAT3, RPSA2, CRISPLD2, ACD, ABCD1, FN1, FMN2, MAGED2, MAGED1, PRIM2, CDK2AP1, TGFBR2, SEPTIN2, CTSB,
SLC17A9, MMD, SNX8, TTLL6, TMEM220, ST3GAL1, ODAD2, COMMD3-BMI1, C19orf12, EVA1B, GREM1, ZDHHC1, HS3ST5, SORBS3, BMP4, STXBP1, ALPK2, APH1B, TENT5C, RBPJ, PLEKHO2, GINM1, AKT3, ARMH4, CLMP,
GPX8, LAYN, GYPC, CFAP97, TBC1D5, ERO1B, TMEM35B, NRP2, TNS1, COL13A1, BLOC1S1, PHACTR1, UIMC1, TMEM204, LRRK2, RASGRF2, FAT4, GNAQ, TMEM255B, GAS6, IGIP, SLC25A38, SLC39A14, S1PR2, CPNE1,
SMAD9, LRP1B, DHDDS, CLIP3, NALF1, MMP14, MMP2, PSD3, PPP1R18, DCBLD1, JMJD6, DGKI, RNF157, ZBTB10, APBB1, TTC9C, PDE4A, BHMT2, FOXM1, ACE, RCN3, TRIOBP, HDGFL3, B4GALT1, TCEAL6,
EMILIN1, PRTFDC1, WASF3, MAP4K4, EPDR1, BTBD1, RORB, CHRM3, PRKD2, FYN, PCDHGC3, CAV1, IRAK3, CREB3L4, ANTXR1, P3H3, FAM162B, COPG1, ENTREP3, RBM24, CEND1, NDUFAF3, PAQR8, PHF20, KCNS3,
JDP2, ZNF618, GPC6, GCC2, TCEAL7, MEGF8, NAP1L1, ZNF536, RASA3, ABCA2, FBLN1, ARHGAP21, PNMA8A, TP53I13, COL18A1, KDR, FAM131B, PTPRM, GMPPA, VKORC1, ARHGDIA, DPYD, PHTF1, KCTD16, SETX,
CRELD1, DOCK2, TIMP1, ARHGEF6, RRBP1, JADE1, CEP41, TAGLN, SEC24D, FKBP14, MYO9B, SVIL, LMO4, ITPRIPL2, POLR3C, FLT3LG, P4HA2, TTC8, PRDM16, WTAP, CSPG4, SERGEF, DOK6, CYP4V2, C1D,
HDAC9, AP2M1, DLC1, GRID1, LPIN1, COPA, SYNE1, ANXA5, CELF2, SH3RF3, SAMD14, BEND6, DGKD, RUNX3, AKR1C1, RTL3, DAB2, TULP3, CLU, CCDC106, LNX1, RAD51D, EEIG2, HIC1, PAPSS2,
AFF2, ACVRL1, TTC21B, MAP3K12, DCLK2, HEG1, ZNF608, GABRA5, CORO2B, EEF1A1, RNF213, CYP27A1, COL6A3, NLGN4Y, SPATC1L, MNS1, ZCCHC3, NRN1, CEMIP2, RAB3IL1, GRAMD1B, DMPK, RPS6KA2, SAR1A, TCF25,
SIK2, BTN3A1, AP2B1, ATP2B1, SND1, TRPV2, ILK, PRICKLE2, TMEM200A, COPRS, TSPYL5, PLOD3, BCAR1, ADGRA2, SLC4A8, CYGB, MYH10, CRTAP, ABHD2, AGPAT1, DCP1B, ANKRD44, NECTIN3, KIAA1614, ITGA10,
CHEK1, POLR3GL, LOXL3, FICD, HP1BP3, STARD13, ITSN1, FAM20A, TRNP1, MYOF, SMARCD3, ERGIC1, NAALADL2, CHSY1, SH3PXD2A, LPGAT1, PARP1, ST8SIA2, CTSK, ADRA1D, RUNX2, SLC15A3, PRKG1, PLCL2, DNAAF9,
EVC, PIP4K2B, ITGA1, PCNX1, ARNT2, FBLN7, XYLT1, TRIM8, AMOTL2, MIA3, RFTN1, CDH20, EHD3, SMAD6, VEPH1, GRID2, SF3B2, GNS, UBFD1, LGALS1, PIGT, CAVIN3, LRP5, SGCE, SCARB2,
ZNF318, PELI2, OLFML2B, SSPN, ENPP1, LPIN2, CATSPERT, ABL1, FCGRT, SLC39A7, NUCB1, CUEDC2, SSBP4, PLEKHA4, PHF19, ARMCX4, SMAD4, SLC2A10, DPP4, CYBA, SCARA3, PDPR, C3, ESM1, PJA2,
LAMC1, SLC16A2, TBX3, LOXL4, ATN1, TLN2, GLI2, NPDC1, CDK14, EPB41L2, AMPH, ARSJ, THBS1, ZDHHC2, MGST3, IL10RB, MRAS, CTDSP1, VEGFB, MAP3K3, POPDC1, ACO1, COL6A2, PLXNB2, CUL7,
EIF5A2, PLPP7, MTCL2, GLIPR1, PIP5K1C, PPP5C, COL6A1, SCCPDH, ZNF358, CBX6, SEC23A, MAGEH1, RTN4RL2, CDC50A, GUCY1B1, KHDRBS3, MUSK, IL1R1, CPPED1, ERGIC3, TP53BP1, FAT3, OAT, CCDC181, TRIO,
LOXL1, RAB3B, ZNF827, UFM1, MAML2, AP1M1, PLP1, ZNFX1, LRFN4, DZIP1L, ALMS1, THRA, PTPRS, MICA, GLRB, RNF115, NBPF10, RNASET2, PDGFRA, SSX2IP, ID2, MBTPS2, ZSCAN18, SBF2, EIF2AK2,
UGDH, FHIP2A, SLC2A13, PTPRD, SLC43A1, SCMH1, EXTL2, SIX5, HSPA1A, JCAD, TTYH3, BAG2, GORAB, KCNE4, MCFD2, USP13, ARAP3, GPER1, TCF12, TGIF1, L1CAM, ASPH, PTPN9, FILIP1, PYCR1,
FOSL1, PXMP2, HGSNAT, RNF144A, WIPI1, C6orf120, SPTBN1, NNT, PARP11, ARHGAP22, TIMP2, POPDC3, C14orf132, BEST1, CEP170, IKBIP, MXRA5, ALDH1L2, SALL2, SPOCD1, ESYT2, NRM, NAGA, TBC1D1, MMP19,
RUSF1, CALHM2, DNAJC13, EIF4B, CYB5R3, SEC22B, SPART, ZNF275, ADCY8, PDLIM7, TWIST2, ANXA6, CC2D2A, IFFO1, COPZ2, MSRB3, MFAP2, PPP2R3C, MMP12, ARHGEF2, PLEKHG2, C1orf198, NUDT10, AKNA, STT3A,
MAN2A1, ACAD10, SMIM10, LIMD1, BDKRB1, S1PR3, AOX1, TUSC3, HUNK, SPINDOC, C8orf33, DPY19L1, ZNF639, CRACD, SCN8A, DOCK7, ITM2C, UCHL1, PRKD1, TMEM98, CAPN5, PDGFRL, KCNQ3, SOCS5, MAPK8IP1,
GUSB, SLC25A37, ZMYND11, MOSMO, BRINP2, PTGIS, ANGEL2, AASS, TXNDC5, MLLT3, EBF4, SRPX, INSIG1, MYCBP2, C3orf18, APAF1, NCOR2, FKBP10, EIF2AK4, AIFM2, NTN1, PRAC1, ZBTB38, ARHGAP9, DYNC2H1,
NEXN, SH3BP4, ADAM23, TXNRD1, WSCD1, CPNE3, LOXL2, PALM2AKAP2, GDF5, RCN1, LARP6, AP1S2, MYL6B, ARFGAP3, LIMK1, VCAN, LAMB1, KDM5D, PYGO1, PRR3, ADAM22, NNMT, TGOLN2, GNG2, SACS,
TSPAN4, FRMD4A, CLEC11A, MYO10, TFE3, ZIC4, ZNF697, KATNAL1, TK2, RHBDF1, LDHB, PKN2, APBA2, SUMO2, CHST10, CAVIN1, RAB23, GNB1, CFAP69, SNCA, SLC38A4, ENTREP2, KLHL5, SERPINH1, DNAJB4,
PATZ1, STEAP2, CD248, MAN2B2, KIRREL1, INVS, CD302, CNTLN, CHPT1, HCLS1, DCTD, ASTN1, CDC42BPA, ARHGAP6, GNA12, ETV1, ACOT2, SMARCA2, B3GALT5, POFUT2, PEG10, ZC3H7B, GTF3A, ARCN1, CD81,
PLSCR4, LIMS2, CACNA1A, PID1, BAHCC1, CCN2, ZNF395, PHYH, DIP2C, TRIM44, GNAS, CERS2, AKT1, MSX2, SHISA9, CEP126, ARFGAP1, ETS1, NCR3LG1, CCDC149, RHOBTB2, CDR2L, TRAM2, FKRP, UST,
GLG1, UGT8, ARMCX3, SDHA, OLFML2A, GRB10, ARMCX2, IGF2BP1, WTIP, CGGBP1, SLC22A17, PHC1, CORO1C, CMTM3, S100A4, PM20D2, HLA-C, ART5, SYT12, PRAC2, XPC, FIP1L1, RABAC1, ACSS3, KDELR2,
NPTX2, LRRN4CL, C1S, IFNAR1, CD99, TFPI, DKK3, AIDA, TBX15, DOCK1, IDUA, BMERB1, FMNL3, WWC2, BNC2, ARID5B, GOLIM4, ELFN1, PLPP3, SNAI3, HOXA11, GPR176, FRAS1, COX7A1, TGIF2,
PHYHD1, TMED7-TICAM2, NDN, CFL2, EDEM2, ERCC6L2, VAMP5, SGTB, CRMP1, RAPGEF2, P2RX4, NSMF, VOPP1, POGLUT3, C1R, KXD1, PPIB, INF2, DCHS1, SLC41A2, ADCY6, SOD2, RNF182, TEAD2, FKBP7,
CPQ, BATF2, EPAS1, FNDC3A, ATXN2, FASN, TRPS1, PNMA6A, NAV2, RAB11FIP3, RAB13, TMEM243, VCL, IRS1, TBX4, ZBTB47, CHD6, IFI35, DDR2, SYT14, IFT140, AURKAIP1, ZNF660, CPXM2, ITGA4,
CHPF2, DNMBP, SLC35G2, EID1, APOBEC3G, DIS3L, MEF2D, SHOX, SFRP2, EMILIN2, TMEM119, MSANTD4, RTL8B, SULF1, SLC35B4, CDR2, WNT5B, MAPT, DDAH1, MAN2A2, G6PC3, SLC39A13, GPHRA, AREG, PGPEP1,
ARB2A, CCDC102A, GNPNAT1, AFAP1, FKBP9, CLIP2, SEMA5A, TNS3, CD276, MPG, KIAA1549, ABCC4, STK17B, DPF3, REPIN1, HECW2, FUT8, TBC1D8B, GLT8D1, BTN3A3, PAPPA, GHDC, FAM20C, ZNF620, LAMA2,
WDR35, ALDH6A1, SELENON, TCP11, KLHL9, SSTR1, A4GALT, BIVM, DENND3, MAGED4, KANK2, ARHGEF17, ST3GAL4, GOLM1, RAPGEF1, NAGLU, PDIA3, ARL2, MAP9, MYL9, FXYD1, PLA2G4C, FAM50B, CSF1, KLHL22,
B4GALT5, SEPTIN10, ADGRE5, ADAM9, SSH1, CHST14, ZIC1, TCEA2, SEC61A1, CACNA2D1, CPLANE1, SUCLG2, TRIL, C12orf75, LASP1, FNDC3B, GRINA, CDH2, PLD3, ARHGAP18, ARHGEF10, CCDC8, NID2, RBPMS, DPY19L3,
SHISA4, FERMT2, RBMS3, TRO, ZKSCAN8, PPP1R9A, SELENOM, SYNC, SNX5, ANKRD10, TACC1, DUSP5, RAI14, CANX, OBSL1, CDYL2, FUCA2, MKX, ENPP2, ADH5, DISC1, SLC12A7, COQ8B, PARVA, IGFBP4,
PXYLP1, CKM, MAP1S, LTBP3, CALR, SERPINF1, SDK1, NF2, NAT14, LRRK1, RAB11FIP2, LOC102724560, SLC12A4, GRIA1, KCNE3, SEC31A, CDC42EP3, RHOQ, PTN, PHF12, B3GALNT1, TEAD1, PLEKHG4, B3GNT9, CCDC102B,
CDKN2C, TMEM176A, NOVA1, BBS9, JAM3, SAMD4A, IRS2, NID1, CEMIP, ERAP2, ENG, SSR2, HLTF, IRX6, PXDN, PBXIP1, KDELR1, FBLN2, CDKN1C, DNPEP, TPM2, ISYNA1, DOCK5, IFITM2, ARMC9,
TMEM263, DGLUCY, DUSP10, C4BPB, AHRR, ZKSCAN2, MARCHF10, ZEB2, KMT2A, DSEL, PLCB4, COL14A1, USP11, ARHGEF40, SYNGAP1, EMX2, ECI2, CYP2U1, AADAT, KCNJ2, HSPA5, VASN, KLHL15, ATP11C, SMYD3,
DDI2, RIPOR3, SRY, FAM120C, MRGPRF, PHLDB1, CCN4, FSTL3, WARS2, TMEM47, ARHGAP33, PRKCA, SLC25A6, TBX18, FZD2, GOLM2, HEBP1, NF1, GGA2, ELOVL5, PLXND1, TCTN2, SPRED2, CHKA, GYG2,
FBXW8, SLFN11, LAMA4, VEZF1, COPS8, CRIM1, GAS1, BOD1, TLN1, FGFR1, TNFRSF10C, MOGAT1, CD99L2, PLXNC1, DHX35, LMNB2, SPOCK1, CD109, ENO2, ATP8B2, RNF24, FNIP1, SLC4A4, OSBPL5, FPGS,
NKX6-1, SHC3, FGF7, FTH1, ANK1, SHOX2, DOK7, BLTP3B, PPP3CA, H3-7, MTCL3, NBPF15, TFDP2, ST8SIA1, SV2A, PLIN2, DYNLT5, PABPC4, BTN3A2, CHSY3, HSD17B11, TNRC18, ASAP1, ZNF521, MGMT,
SP3, ARHGEF11, GPX7, USP9Y, CYSTM1, SMAD7, TGFB1I1, CTSZ, DACT3, FTL, TAX1BP3, RORA, BAZ1B, VPS37D, PIEZO2, GSTM1, NRP1, DOCK10, SLC9D1, ZNF454, MAST2, PTPN18, LPAR1, DTWD1, PDZD4,
MMP1, EPHX4, C5, PTPRG, SRGAP1, GDNF, KBTBD2, PCM1, STAMBPL1, STON1, VWCE, KRTAP1-5, PRKCE, SZRD1, UGGT2, CREBL2, RMDN1, TNFSF12, TBC1D19, NEGR1, B4GAT1, MECP2, MDK, DMXL2, GLIS1,
COQ10A, MDC1, ADAM33, CCL2, HOXA10, CYP7B1, PYCR2, FGF13, SMOX, MPV17, TESK1, FGF1, GRK5, PSIP1, WFS1, COL23A1, PTCHD4, NYAP1, PGAP6, TPST1, SFXN3, YPEL1, SLC38A6, PCDHGA11, IL15RA,
ADD3, ORAI2, HEPH, PRAF2, GBE1, TUB, PAMR1, ASMTL, STARD8, ARHGAP12, SLC1A7, ZNF804A, ZNF333, COLGALT1, TMEM39A, TIAM2, SLC5A3, CLCF1, ARF4, POTEF, LRRC32, DENND5B, ANKRD28, PKN1, SIGIRR,
LY6E, XYLB, TNFSF12-TNFSF13, SEPTIN11, ALDH3B1, TCAF1, PKD1, ADPRHL1, CREB3L2, HDLBP, TNRC6C, FARP1, TP53BP2, DMWD, ZC3H7A, UAP1L1, GLB1, CCDC50, ENPP4, VASH1, SRPX2, PPP3CC, DPYSL3, ITGB1, NUDT16,
NR0B1, SLC35B2, TCTN1, GJD3, DPP7, SATB2, HFE, COLEC12, C11orf68, CCP110, ACADSB, MAPK9, TNPO1, CLCN6, BCAS4, BTN2A1, TRIM3, C22orf15, APBB2, KCNMA1, AZIN2, LDB2, SNRPN, MAN1A1, ZNF880,
FAM168A, CDCA7L, ANK2, SPATA18, CCND1, PEAK1, CALM3, GPM6B, SLC39A8, ARHGAP17, PLOD1, PKIA, HSPA1B, TMEM121, RBFOX2, CPT1A, TRAK2, STAT2, PCDHGA5, MPP4, FLNA, RFTN2, SAV1, HTRA1, HLA-A,
GALC, CHML, EFEMP2, ADM, THY1, LHFPL6, MYLK, HIBADH, HOMER2, DAAM2, RAB29, SEZ6L2, TBCK, ANPEP, SAMD5, BICC1, SDCBP, AEBP1, DDX3Y, ISCU, DPYSL2, PCED1A, GAS2L3, OAZ2, GLT8D2,
CYBRD1, SHANK1, PRRX2, WIPF1, FSD1, MINAR1, CTSO, NEFL, PLBD2, PGRMC1, ARL3, GATAD1, SCN1B, MXRA7, FBXL7, SIX4, CRAT, ZSCAN12, ANO6, PLEKHO1, TCP11L1, AKAP12, IL21R, RGS3, B3GAT3,
ARHGEF25, CTF1, PRKAR2B, MAP1B, PDZRN3, BMPER, IGDCC4, LIX1L, PIP4K2A, TLE6, GLIS2, NEK6, BIN1, NCAM1, SOX11, TTC28, GANAB, SUSD1, HDAC6, EML1, ROCK1, KLF12, FAM110B, ANGPT1, SH3PXD2B,
ADAMTS2, QKI, KDELR3, SERP2, HIP1, HYCC1, PRIMPOL, ECE1, CACNA1C, CABLES2, PHF3, TCF7, CCDC170, SYNE3, WASF1, TXNDC15, FAR2, PURA, DDIT3, TENM3, HPCAL1, ZFTA, CALHM5, SARM1, CLDN11,
SAMD9L, GSTM5, ARMCX1, RAB34, ANKMY2, LATS2, PGM3, ANKRD40, MTR, NXPE3, PTGIR, HLCS, SLC26A11, DNALI1, PARD3B, PDZK1, CAMK1, C11orf24, ATRAID, IFT52, ACOX2, DOK5, PREX1, GLMN, CHD3,
MYO1E, MAP7D3, FLNC, GPR161, HIGD2A, BOC, TRIM61, PTP4A2, SYDE1, CCDC85B, TBCEL, ZEB1, HSPG2, ABL2, CPXM1, ROCK2, IL6ST, MEGF6, ARHGAP35, CDH4, COTL1, MMP17, CLIC4, RAB15, TOX2,
IFT38, AK5, OLFML3, ZCCHC24, CDH11, TMX3, NQO1, IGF2R, TMEM200B, RSPO4, GPAT4, CH25H, TTC17, ICAM3, DTNA, PDIA6, FADS2, PCGF2, DENND5A, DENND4A, ZNF496, HOXC10, GMPR, CD63, SLC39A1,
FBN1, ASXL1, TSPOAP1, DENND2A, RAB20, HPS3, SNX17, DTX3, COL1A2, GALM, CHN1, KIF7, CDHR3, APBA1, PHACTR2, FMOD, M1AP, NRSN2, NEK9, SGCD, PRKCSH, TBX5, SIN3A, JAM2, HS3ST3B1,
FGFRL1, PCOLCE, EPS8, MFGE8, ZFHX4, PLEKHH2, THBS2, TMEM14C, FSTL1, INPPL1, FGF5, DCN, MYADM, SLIT3, MORF4L1, SCRN1, DENND4B, GSTM3, RABEP1, QSOX1, SOAT1, WDR19, GFPT1, COL24A1, ITPRIPL1,
CALD1, TMCO4, C16orf86, SLC14A1, IGF2BP3, FABP3, HHIPL1, ST3GAL2, SDC3, SAMD4B, CPED1, SLC25A32, DZIP1, TOR1A, KCNAB2, SRR, SGCB, ZNF239, RPS4Y1, MPHOSPH9, RASL10B, CTNNAL1, EHD2, QTMAN, ARID3A,
TSHZ3, CSMD2, TBC1D16, PIP4P2, FIBIN, GSTM2, FAM114A1, CUEDC1, EVC2, BSG, PCNX4, SIPA1, SLC7A7, TXNRD2, PKIG, BACC1, GAA, CNRIP1, IFT80, WEE1, LMBR1, SCN5A, FUT4, HEXA, OLFML1,
CACHD1, PGM2L1, PHC2, FLII, NFATC4, RILPL2, DIAPH2, HTR2A, RNF130, TMTC1, SALL1, PDIA5, BAX, TJAP1, CNPY3, GDF11, CERCAM, CZIB, DRAM1, VGLL3, NUCKS1, MRC2, IFT172, CFH, GSTM4

Down-regulated or lower (1113):
A2ML1 ABCG1 ABCG4 ABHD17B ABI1 ACAD8 ACE2 ACOT13 ACOX1 ACP5 ACP7 ACTR3C ACVR1B ADAM15 ADAP2 ADAT2 ADGRG6 ADGRL1 ADGRL2 ADIPOR1 ADPRS AFAP1L2 AFDN AGAP2 AGAP3
AGRN AHNAK2 AIF1L AK4 AKAP9 AKR1B10 AKR1B15 ALDH3B2 ALDH4A1 ALOX12B ALS2CL AMDHD1 ANKEF1 ANKK1 ANKRD18A ANKRD22 ANKS1A ANO9 ANXA8L1 AP1G2 AP1M2 AP1S3 AP5B1 APOC2 ARAP2
ARF3 ARF5 ARHGAP27 ARHGAP32 ARHGAP40 ARHGEF35 ARHGEF37 ARHGEF4 ARHGEF5 ARL11 ARL4D ARL5A ARPC2 ARRB1 ARRDC1 ARSF ASPG ASPHD2 ATG9B ATL2 ATOSA ATP10D ATP11B ATP12A ATP13A4
ATP1A4 ATP1B1 ATP2C2 ATP5IF1 ATP5ME ATP5PB ATP6V0A1 ATP6V0D1 ATP6V1D ATP6V1E1 ATXN3 AVPI1 B3GAT1 B3GNT8 BAG3 BAIAP2 BAIAP2L1 BAIAP2L2 BAK1 BARX2 BBOX1 BCAS1 BCKDHA BCL11B BCO2
BDH1 BICD2 BICDL2 BLNK BLOC1S2 BOK BPNT1 BRIP1 BRMS1L BTBD10 BTBD16 BUB1B-PAK6 C15orf62 C19orf25 C19orf33 C1orf105 C1orf116 C1orf210 C1QL3 C22orf23 C3orf62 C6orf132 C8orf74 CA13 CADM2
CADM4 CALM1 CAMK1D CAMSAP3 CAPN1 CARD10 CARD14 CARD16 CARD18 CARD6 CASTOR1 CCDC120 CCDC186 CCDC33 CCDC85C CCDC88B CCDC88C CCL27 CCND2 CD164L2 CD24 CD2AP CDA CDC37 CDC42BPG
CDC42SE1 CDC50B CDH17 CDH26 CDK5R1 CDKN2B CEACAM19 CEACAM5 CELSR1 CELSR2 CEP170B CERS4 CES2 CHD7 CHEK2 CHFR CHMP1A CISH CLCA2 CLDN1 CLDN16 CLDN4 CLDN8 CLIC3 CLIP1
CLPX CMAS CMIP CMTM6 CNBP CNFN CNTN1 COBLL1 COL17A1 COL4A5 COL4A6 COMTD1 COPS9 COQ4 CORO2A COX7B COXFA4 CPA4 CPEB2 CPTP CRABP2 CRB3 CRCT1 CRIPT CRISP3
CRLF3 CRNN CRYBG1 CSTA CTAGE8 CTNNBIP1 CTSD CTSV CXADR CXCL16 CXCL17 CXCR1 CXCR2 CYB561 CYB5R1 CYP27C1 CYP2C18 CYP2R1 CYP3A5 CYP4B1 CYTH1 DAAM1 DACT2 DAG1 DBI
DBNL DCAF12 DCTN6 DDR1 DDX5 DDX60 DEDD2 DEF6 DENND1C DENND2C DHRS1 DHRS11 DHX32 DIS3 DMAC2L DMD DNAH17 DNAH3 DNAH9 DNAJB6 DNAJC5 DNM2 DOCK6 DOCK9 DOK4
DPY30 DSC3 DSPP DTX1 DTX2 DUOX1 DUOX2 DUOXA1 DUSP11 DUSP16 DUSP22 DYNC1I2 ECHDC2 EEF1B2 EFNA1 EFNA3 EFNB1 EIF1AX EIF2B2 EIF3M EIF4E ELAVL2 ELL2 ELMO3 EMB
ENTPD2 EPB41L4B EPHA1 EPHA2 EPHB4 EPHX2 EPN3 EPPK1 EPS8L1 EPS8L2 ERBB2 ERBB3 ERCC6 ERP27 ERV3-1 ESRRA ESYT3 ETFRF1 EXPH5 EZR F11R F12 F2RL1 F3 FA2H
FAABTP FAAH2 FABP5 FADS6 FAM124B FAM131A FAM135A FAM174A FAM199X FAM219B FAM222B FAM246C FAM25G FAM3D FAM53B FAM89A FAT2 FAU FBXO2 FBXO3 FBXO45 FBXO46 FBXO9 FBXW7 FCHSD1
FEM1B FERMT1 FGD2 FGD3 FGFR3 FGG FHDC1 FHIP1A FLNB FLRT3 FLVCR2 FNTA FOXC1 FOXN1 FOXO4 FRK FRMD4B FRMD8 FRRS1 FURIN FUT1 FUT2 FUT3 FZD5 FZR1
GABARAPL2 GABRA3 GAK GALNT1 GALNT3 GALNT6 GATB GATD1 GATM GBA2 GCSAM GDAP1 GDPD3 GFM2 GFOD1 GFOD2 GGT6 GHITM GID8 GIPC1 GJB4 GJB5 GJC3 GLO1 GLRX
GLTP GM2A GNAI3 GNAL GOLGA7B GPR155 GPR15LG GPR37 GPRC5D GPRIN2 GPT2 GRAMD1C GRAMD2A GRAP GRB7 GRHL1 GRHL2 GRK2 GRTP1 GSTA4 GSTO2 GSTP1 GTPBP2 GUCY2C H2AJ
H2BC4 H3-3B H3C7 HCAR2 HDHD3 HEATR5B HEBP2 HERC6 HES2 HES5 HIBCH HINT3 HIP1R HMGCR HMOX2 HOMEZ HOOK2 HOXA1 HOXB2 HOXC13 HPS4 HR HRAS HRH3 HRH4
HRNR HSD17B8 HSD3B1 HSPA4L HSPB1 HSPB8 HYCC2 IFFO2 IFI27 IFIH1 IFNLR1 IGLON5 IGSF22 IGSF3 IGSF9 IGSF9B IL17B IL17RE IL1R2 IL20RB IL36RN ILDR1 INA INAVA INKA1
INPP5D IPO13 IPPK IRF5 IRF6 IRX2 IRX4 ITGA6 ITM2B ITPKC ITPRID2 ITSN2 JAG2 JAML JUP KANTR KCNC3 KCNK1 KCNK10 KCNK12 KCNK13 KCNK5 KCNK6 KCTD21 KCTD8
KDF1 KDM5B KDM6A KIAA0513 KIAA1217 KIAA1671 KIF13B KIF21A KLF5 KLF8 KLHDC7A KLHDC8B KLHL21 KLK10 KLK13 KLK6 KLK8 KLK9 KPLCE KRT12 KRT15 KRT23 KRT37 KRT5 KRT74
KRT75 KRT78 KRT80 LAD1 LAMA5 LARGE2 LCE1D LCE2B LCE3A LCE3D LCE3E LCE4A LCE5A LCE7A LCMT1 LDAF1 LGALS12 LGALSL LIAT1 LIMK2 LIPK LITAF LLGL2 LMAN1L LMTK3
LNPEP LOC102724023 LOC124905743 LRATD1 LRBA LRFN2 LRRC1 LRRC20 LSR LTB4R LTB4R2 LUC7L3 LY6D LYPD3 LYPLA1 LYPLA2 LYSMD4 MAB21L3 MAB21L4 MACC1 MACROH2A1 MAL2 MALT1 MAML3 MANEAL
MANSC1 MAP3K1 MAPK13 MAPK6 MAPK8IP2 MAPRE3 MARCHF2 MARCO MARK2 MARVELD2 MARVELD3 MAST4 MBD1 MBOAT2 MEAK7 METAP2 MFN1 MFSD1 MFSD2B MFSD8 MICALL1 MIEF2 MINDY1 MINK1 MKNK2
MMADHC MMP9 MN1 MOB2 MOB3B MOSPD1 MPIG6B MPP7 MPST MREG MRPL14 MRPL15 MRPL23 MRPL46 MRS2 MSMO1 MSRB1 MT1X MTSS1 MTX2 MUC15 MUC20 MUCL3 MX1 MXD1
MXI1 MYBPHL MYCL MYH14 MYH16 MYO1E MYO5B MYORG MYRF MYRFL MYZAP N4BP1 NAA20 NAP1L2 NBEAL2 NCF2 NCK1 NCK2 NDFIP2 NDRG2 NDUFA1 NDUFB2 NDUFB7 NEBL NECTIN1
NELL2 NEU2 NFE2 NFIB NHERF1 NHSL1 NHSL3 NIPAL2 NIPAL4 NLRP2 NLRX1 NMU NOD2 NOTCH1 NOTCH3 NR2F6 NRBF2 NT5C3A NUDT19 NUDT4B NUTM2D OAS1 OAS2 OAS3 OCIAD2
OCLN OOEP OR10AC1 ORC4 OSBPL6 OTX1 OVOL2 P2RY1 P3H2 PACSIN3 PALD1 PARP12 PATJ PAWR PAX6 PCARE PCDH1 PCDHB16 PCGF3 PCSK1N PCSK6 PCSK7 PCSK9 PDCL3 PDLIM5
PELI1 PERP PEX13 PEX3 PFKFB2 PGBD5 PGGT1B PGLYRP2 PGM2 PHLDB3 PIGH PIGU PIK3C2B PIK3C2G PINK1 PIP4K2C PIPOX PITPNA PITPNM3 PKP1 PKP3 PLA2G3 PLA2G4B PLA2G7 PLB1
PLCB3 PLCXD1 PLEK2 PLEKHA1 PLEKHA5 PLEKHA7 PLEKHF2 PLEKHG3 PLEKHG6 PLEKHG7 PLEKHM1 PLEKHN1 PLK2 PLPP2 PLS1 PLXNB1 PMFBP1 PMM2 PNLIPRP3 PNPLA4 POF1B POLG2 POLR2A POLR3G PPCS
PPFIA3 PPIF PPIP5K1 PPL PPP1CB PPP1R13L PPP1R14C PPP2CA PPP2R2A PPP2R2C PPP4R1 PRAG1 PRDX5 PRELID1 PRELID3B PRG2 PRKAR1B PRKCH PRKCSH PRKCZ PRKD2 PRKX PRMT9 PROM2 PRR15L
PRRG2 PRRG4 PRSS27 PRSS3 PRSS36 PRXL2A PSD4 PSG11 PSG7 PSMD12 PSORS1C1 PTAFR PTBP3 PTGFRN PTK6 PTPN3 PTPN6 PTPRE PTPRF PUSL1 PYCARD R3HDM4 RAB10 RAB11A RAB11FIP1
RAB18 RAB24 RAB25 RAB27B RAB38 RAB3D RAB3IP RAB5IF RAB7B RAB9A RABGGTA RAET1E RANBP10 RASAL1 RASEF RASGRP1 RASSF6 RASSF7 RB1CC1 RBBP8NL RBM47 RBP1 RCOR1 RDH13 RELCH
RELL2 RETREG3 REXO2 RGS12 RGS20 RHBDL2 RHOD RIC3 RIMS3 RIOK3 RIPK4 RLIG1 RMND5B RNASE13 RNASE7 RNASEH1 RNF11 RNF149 RNF170 RNF187 RNF222 RNF223 RNF225 RNF43 ROGDI
RORC RPL27A RPL35A RPL37A RPL38 RPL8 RPLP1 RPS12 RPS26 RPS6KA1 RPS6KA4 RPS6KB2 RREB1 RTCB RTKN RTN4R RUNDC3A S100A14 SACK1C SACK1F SACK1G SACK1H SC5D SCAMP1 SCEL
SCN4B SCNN1A SCNN1B SCNN1G SCO2 SCYL2 SDC1 SDCBP2 SDK2 SEC11C SEC14L1 SEC14L2 SEL1L3 SELENOW SEM1 SEMA3F SEMA4D SEPTIN8 SERPINA1 SERPINB10 SERPINB13 SERPINB7 SGSM3 SH2D3A SH3GLB2
SH3RF2 SH3YL1 SHISA6 SHOC1 SHROOM2 SHTN1 SIDT1 SINHCAF SIRT7 SKIC8 SKIL SLAMF7 SLC13A5 SLC15A1 SLC20A2 SLC22A23 SLC25A39 SLC28A3 SLC2A1 SLC30A2 SLC31A2 SLC34A1 SLC35F2 SLC36A2 SLC38A1
SLC38A3 SLC39A2 SLC44A3 SLC51A SLC5A1 SLC60A2 SLC66A2 SLC6A2 SLC8A2 SLITRK6 SLK SLMAP SLURP1 SMAGP SMPDL3B SMURF1 SNN SORBS1 SOST SOWAHB SOWAHC SOX15 SOX2 SOX9 SPACA9
SPAM1 SPATA6L SPINT2 SPMAP2 SPNS2 SPNS3 SPRR4 SPRR5 SPSB3 SREK1IP1 SRRM3 SRSF5 SS18L1 ST14 ST3GAL6 ST6GALNAC2 STAP2 STARD5 STIM1 STK24 STK26 STK35 STK38L STN1 STRBP
STRN STS STX19 STX3 STX6 STXBP2 STXBP6 SUCLA2 SULT1E1 SUSD4 SVIP SWSAP1 SYCN SYNE2 SYNGR2 SYPL1 SYTL1 SYTL3 TACC2 TACSTD2 TBC1D10A TBC1D14 TCP11L2 TDP2 TDRD15
TECR TEFM TENM4 TENT5B TES TFAP2A TFAP2E TGFA TGM1 TGM5 THBD TIAM1 TINAGL1 TJP1 TJP2 TJP3 TLE3 TLR10 TM7SF3 TMBIM1 TMCC1 TMCC3 TMEM117 TMEM134 TMEM154
TMEM184A TMEM185A TMEM217 TMEM33 TMEM38A TMEM40 TMEM45B TMEM51 TMEM54 TMEM59 TMEM79 TMOD3 TMPRSS11A TMPRSS11D TMPRSS11E TMPRSS11F TMPRSS13 TNFRSF21 TNFSF10 TNNI2 TNNT2 TOB1 TOLLIP TOM1L2 TOMM40L
TOP6BL TOR2A TP53AIP1 TPD52 TPD52L1 TPPP2 TRABD TRIAP1 TRIM16 TRIM29 TRIM62 TRIM7 TRPV3 TSG101 TSPAN14 TSPAN17 TSTD1 TTC39A TTC9 TUFT1 TUSC2 TYSND1 UBAP1 UBE2G1 UBL5
UCHL3 UNC13D UNC93A UPK3B UQCRH USH1G USP15 USP17L2 USP2 VAMP8 VANGL2 VILL VPS13A VPS4B VSNL1 WDFY2 WFDC5 WNT7B WSB2 WWP1 XK XKR8 YBX3 YIPF4 YOD1
YWHAZ ZAN ZBTB7B ZC3H8 ZCCHC10 ZDHHC13 ZDHHC21 ZFAND2B ZFAND6 ZFYVE21 ZG16B ZNF121 ZNF165 ZNF185 ZNF274 ZNF296 ZNF365 ZNF385A ZNF431 ZNF440 ZNF524 ZNF552 ZNF561 ZNF562 ZNF589
ZNF600 ZNF662 ZNF675 ZNF681 ZNF706 ZNF710 ZNF770 ZNF793 ZNF860 ZNF91 ZNG1A ZNG1E ZNRF2
